# ANKRD40

Organism: Homo sapiens
Source: CM4AI KOLF21J CRISPRi Gene Perturbation Atlas, Harmonizome

Up-regulated genes (264):
ABCA12 ABCB11 ABCD3 ABLIM3 ACKR5 ACSS1 ADGB AGR3 AKR1B1 AKR7A3 ALOXE3 ALPK2 ANKRD2 ANKRD22 ANKRD30A AOC3 APOBEC1 APOH ARFGEF3 ARHGDIB ARL2BP ARMCX5-GPRASP2 ATP13A5 ATP5MGL B3GALNT1
B3GALT2 B4GALT1 BARX1 BIRC3 BLOC1S3 BMP5 BNC1 BSX BTN3A3 C16orf78 C17orf78 C2CD4A C3orf18 C3orf80 CACNA1C CAMK2B CBLIF CCDC194 CCN5 CD163 CD36 CD96 CDCP2 CDH5 CEMP1
CLCNKB CLEC20A CLEC3A CLEC4D CLIC5 CNR2 COQ6 COX7A1 CRYBA1 CSF1 CSTF2 CTNS CTSF CTSS CXCL2 DAPL1 DCST1 DDX23 DEFB131B DRC5 DRICH1 EFCAB8 EPO EXOG FAM131C
FAM163A FAM237A FBXL5 FCN3 FLNC FNDC11 GALR2 GAS2L2 GFI1B GHRHR GNAT3 GNG14 GPR149 GPRC5A GRAPL GRIK3 GSTT4 GYPE H2AC19 HAS1 HCRTR1 HES2 HHAT HIF1A HIVEP1
HLA-DQB1 HMX2 HNRNPM HPX HRG HSD3B7 IMPG2 INTS4 IZUMO3 JAML KCNH5 KCNJ5 KCNJ8 KDM2A KIF3C KIFC2 KISS1 KLHL33 KRT86 LCNL1 LIPF LIPH LMOD2 LRATD1 LRRC31
LRTM1 LY6G6D MAB21L2 MCHR1 MCOLN3 MFSD6L MGAT4A MLC1 MORF4L1 MS4A6E MSX1 MT1A MTCH1 MYL12B MYO16 MYO1D MYOCOS MYOM2 NAPRT NAPSA NAXD NCALD NCR1 NKAPL NMBR
NPIPA2 NSMCE2 NUDT21 NXN OCM OLIG1 OPRM1 OR10A2 OR51A7 ORM2 P2RY6 P2RY8 PADI1 PADI3 PAX7 PCDHA2 PCDHA8 PCDHB6 PEX14 PGM5 PHAF1 PHF24 PLA1A PLCB4 PMCH
PNLDC1 POLRMT PPP1R13B PRRT4 PRSS21 PTP4A1 PTPN7 PTPRT PUM2 PVRIG RAB1B RAPSN RASSF10 RBX1 RFPL2 RGL4 RGS4 RGS8 RHOBTB2 RHOXF2 RPF1 S100G SCRT1 SH3TC2 SLC17A2
SLC22A7 SLC24A5 SLC25A20 SLC25A21 SLC2A7 SLC35B4 SLC5A7 SLC5A9 SLC7A14 SLCO1B1 SLF2 SMCO4 SMLR1 SNX17 SPATA9 SPEF1 SPEF2 SPINK1 SPINK14 SPMAP1 SPOCK1 SPTAN1 SPTLC1 ST8SIA5 STRIP1
SUSD2 TANC1 TCEAL8 TCF15 TEX53 TFPI THTPA TKTL1 TMDD1 TMEM121 TMEM225B TMEM9 TMIGD2 TMPRSS11F TMPRSS13 TMPRSS3 TMTC3 TRPV6 TSLP TSNAXIP1 TSPO2 TTBK1 UBE2F UBE2J1 UBE2Q2
UBXN8 UNC45B UTP23 WEE2 WFDC9 XKR3 XKR5 YPEL5 ZBTB9 ZFP92 ZNF169 ZNF599 ZNF674 ZNF703
